Compound: dinoprost
Species: Homo sapiens
Database: DSigDB
Evidence: expression signature from Connectivity Map microarrays

Down in HL60 cells (6):
DLX2, SLC16A3, CHST12, PRDM13, TFAP2A, NTHL1

Up in HL60 cells (80):
CCL22 PLEKHA5 SGK1 AKAP13 PDE4D ARL4C JOSD1 RAB31 ABCA1 NR4A1 DOCK4 SH2D2A MX2 PTP4A1 TPM4 WIPI1 MICAL2 PADI4 CYTH1 OSM NR4A3 SEL1L3 PLSCR1 CD86 DDAH2
FOS FTH1P5 FTH1 GABARAPL3 NR4A2 PRKAG2 FPR1 PLEKHA2 PLPP1 THEMIS2 GLUL COL4A2 KYNU PRKAR1A CSGALNACT1 CTSB SMOX AREG SAMSN1 SH3TC1 AXL GABARAPL1 CHN2 TIMP1 GRAMD1B
THBS1 PPP1R16B RASAL1 PDE4B GPR183 CD38 SLC16A10 CDKN1C CTSK SDC2 OLR1 IL1RN HOMER1 AVPI1 EPB41L3 NEMP1 CCL20 HMGB3 IL10RA SIPA1L1 CREM ANXA2 SKIL SAT1 DNAH17
NT5E CHST2 CFLAR DUSP4 LRRC37A3

Down in PC3 cells (1):
- ATM (ATM serine/threonine kinase)

Up in PC3 cells (9):
- S100P (S100 calcium binding protein P)
- PTGES (prostaglandin E synthase)
- MAP7 (microtubule associated protein 7)
- IL11 (interleukin 11)
- CD55 (CD55 molecule (Cromer blood group))
- CTH (cystathionine gamma-lyase)
- TGFB2 (transforming growth factor beta 2)
- GPRC5A (G protein-coupled receptor class C group 5 member A)
- CXCL8 (C-X-C motif chemokine ligand 8)
